MAP3K4 knockdown 96h PC3
Homo sapiens, Enrichr library L1000 Kinase and GPCR Perturbations

Set type: genes differentially expressed after knockdown, knockout, mutation or overexpression of the named gene
Resource: https://clue.io/

Up-regulated or higher (300):
A4GNT ACAP1 ACR ACTN3 ACVR1B ADAM18 ADAM29 ADRA1A ADRA1D AIP AKAP13 AKAP6 ARFIP1 ARPIN ATG12 ATOH1 ATOSB ATP1B4 ATP8B3 AVPR1A B3GALT2 B3GALT5 BBS9 BCORL1 BEAN1
BMP3 BPESC1 BTBD2 CABP1 CACNB2 CACNG5 CAMKV CAPN10 CAPN11 CAT CATSPERG CBFA2T2 CCDC121 CCIN CCNK CCT8L2 CDADC1 CDK16 CDKL5 CDON CDY1 CEP250 CFAP46 CFAP68 CHD2
CLDN17 CLSPN CNDP2 CNGB1 CNOT4 CNR1 CPS1-IT1 CROCCP3 CYLC1 CYP2U1 CYRIB DAGLA DAPK2 DBT DCAF7 DIAPH2-AS1 DKFZP434C153 DLG2 DLX4 DNAJC4 DNAL4 DOP1B DTNB DUSP13B EFCC1
EXOC7 FBXW10B FKBP6 FLJ11292 FLJ11710 FLJ21369 FRMPD4 GABRR1 GATB GBX1 GCNT4 GFRA2 GIPR GJA9 GLRA1 GNAO1 GNG3 GOLGA8G GPR85 GRIN2B GRIP2 GRM3 GRM7 GRN GTPBP10
GUCA1B GUCY2F H3C11 H4C6 H4C7 HCN4 HDAC6 HGC6.3 HNF1A HOXB8 HTR1E HTR3B HTR6 ICOSLG IFNW1 IL12RB1 INE1 ING4 INSL6 IQSEC2 JHY KALRN KCNA1 KCNC4 KCNE2
KCNH4 KIAA1654 KLK15 KNL1 KNOP1 KRT19P2 KRT84 KRTAP1-3 L3MBTL1 LATS1 LCOR LFNG LILRP2 LINC02249 LLPH LOC100093698 LOC100130354 LOC100131298 LOC100131532 LOC100287483 LOC100505870 LOC100507284 LOC145678 LOC92249 LRRC31
LTB4R2 LZTS1 MAP2K5 MAP2K7 MAPKAPK5-AS1 MED20 MGAT3 MGAT4C MIP MOGAT2 MR1 MROH9 MRTFA MTMR10 MTRF1 MYCNOS MYO7B NBR2 NDST3 NDUFAF5 NEUROD6 NEUROG3 NFATC4 NIPAL3 NOX1
NPBWR2 NPFFR1 NPY4R NR2E1 OCLM OCM2 OPRD1 OR10C1 OR10H2 OR11A1 OR1E1 OR3A1 OR7A10 OR7E24 OSBPL7 PAPOLB PCDH11Y PCDHA3 PCDHGB6 PDE10A PDE12 PDE1C PDE5A PDE6C PDHX
PDIA2 PIWIL1 PKD1L1-AS1 PKD2L2 PMCHL1 PMFBP1 POLR1D POU6F2 PPBPP2 PPEF1 PRDM5 PRDM9 PRICKLE3 PRR14L PTH PTMA PURG PYHIN1 RAB9BP1 RAP2B RAPGEF3 RFPL1S RNASEL RNF122 RNF17
RPL12 RPL29 RPL7 RPS3A RPS6 RREB1 SAA3P SART3 SCAI SCN8A SEC14L3 SEMA6B SIGLEC8 SIGLEC9 SIRT4 SLC24A2 SLC28A3 SLC2A4 SLC38A7 SLC4A10 SLC4A5 SLC5A2 SLC9A3 SMG7-AS1 SMIM2
SNTB2 SNX29P2 SOX30 SP3P SPACA1 SPATA1 SPATA6L SPICE1 SPR SPRED2 SRC SRGAP3 SSTR3 TACR1 TAS2R3 TBKBP1 TBL1Y TBXAS1 TCF20 TCL6 TEX13A TEX264 TLX2 TMEM59L TRAK1
TRANK1 TRGV5 TRIOBP TRPC7 TRPM1 TSBP1 UBA52 UPK2 USP22 UTP14C UTS2 VENTXP1 VHL VPS53 YWHAB ZNF132 ZNF154 ZNF214 ZNF287 ZNF440 ZNF471 ZNF506 ZNF780B ZNF80 ZXDB

Down-regulated or lower (300):
SMNDC1, SCFD1, GPR107, DMC1, GNRHR, ERICH1, CRLF2, HAX1, POLR2D, PYGO1, EFCAB6, CEP85, LRAT, TAFAZZIN, MAP3K4, CCDC186, ZBTB11, IGHA1, ADAM20, IKZF4, PTPN1, RPS14, NRF1, PCDHGA1, LPCAT3,
ZSCAN12, DAB1, MORC1, RBM28, EPS15L1, GPR50, TSPY1, URB1, DDI2, CLCN5, MKS1, EMC1, DGKE, PLAGL2, LOC730227, ASMT, AHCTF1, ZNF614, SPAM1, PIM2, TPT1P8, CABP5, MCF2, HNRNPA3P1, LYZL6,
SLC38A12, LOC644450, BTG4, OR12D3, NUP188, CENPC, MAFK, CLEC4M, GAS8-AS1, GRIK4, GPR45, ELOA, CABP2, PPP4R3B, HUNK, LETM1, ARMC9, CTAGE1, KPNA1, KCNA2, CYP3A4, ACAA1, ZDHHC18, IFT54, SLC25A21,
ADGRV1, NACA, FDFT1, CHST8, ARFGAP1, AP4S1, FGF21, SSX5, GNAT3, LOC100130741, PRKAA2, HEXA-AS1, TDRKH, ZIC4, IRS4, HIPK3, ZNF480, RPL17, MBOAT7, MAGOH2P, LOC100506935, TRPV5, KATNA1, AGFG2, TIMP1,
PHTF2, HS3ST3B1, LILRA3, ATXN3L, OR2J2, SCNN1G, RIPK2, PRKN, AMBRA1, IBTK, HYAL4, ZNF79, RINT1, CYP7B1, RUBCN, CCDC57, KRT38, HSD17B1, OLIG2, PPP4R2, LHCGR, MED8, DRC3, ZNF749, LINC00474,
IGHG1, ADAM5, ZFX, ZNF473, RPN1, HOXC13, FGF6, CEP43, NOCT, ZNF695, DCAF17, NLRP3, SHBG, NUP88, IKBKG, ZNF550, TAP2, BTRC, LRIT1, P2RX2, ZNF442, FXR2, KDM8, CST8, PKM,
MASP1, FOXN2, CRY2, OR2B2, IFNA2, H2BC13, NOS1, HOXA4, GDNF, AEN, PGRMC1, VCPIP1, ERCC1, EPHA5, GNRH1, ELK4, CBLL1, DGCR5, PLAA, ZNF668, CEP41, POLR3F, MED6, CPLX2, RTEL1,
KRT76, LGALS14, EPM2A, PACC1, AURKC, FBXO22, SP4, MTOR, MBNL1, STAB2, SP2, PBOV1, KCNMB3, ZNF639, IL12B, POLR1G, SBNO1, NPY2R, ISG20L2, CPSF6, IFNA1, YES1, NCBP1, ZFR2, OSGIN2,
SAXO6, ZNF586, CFAP43, B3GAT3, CHUK, SOCS6, LOC100508797, PRDM1, SLC67A2, OTUD3, OR7E36P, SH3BP2, IPPK, FAM120C, BCL3, SSB, IFNA8, IL17A, MC3R, CFAP74, IPO4, FSTL4, DNAJC2, SLC39A1, ZNF142,
OR7E156P, OR7C1, PRO2964, ZNF174, NEK4, DDX10, UBAP1, EIF3E, TAS2R7, PPP2R3C, PRPF39, TXNDC15, SLC15A1, TLL1, YTHDC2, LINC00837, AZGP1P1, RIF1, PRELID3A, EMSY, SETD3, TMEM212, ADAMTS20, TAS2R9, KCNK7,
GTPBP4, PABPC1, PPP5C, USP12, CNTN5, CYLD, BAG4, FASTKD2, BTBD7, PKLR, LILRA5, RPL3, ZNF234, RCVRN, TAS2R16, AGO1, ART1, CYP2C8, CNGB3, SLC5A4, ASCL3, PKNOX1, SLC5A7, KCNC2, COQ10B,
ZNF197, IGH, SLC7A9, OR7C2, CDC14A, GEMIN7, FOXL1, L2HGDH, LILRA1, TMF1, TOMM40, HHIPL2, DCLK2, PPM1G, HESX1, EFR3B, NOL6, C11orf24, DRICH1, ATP6V0A2, ADAMTS9, OR2B6, CHRNE, OPRM1, SLC25A13
